PIN1
Homo sapiens, CM4AI KOLF21J CRISPRi Gene Perturbation Atlas, Harmonizome

Up-regulated genes (235):
PRDM6, MARCHF2, BCAT1, CHRNB2, SMPD1, STOX2, SLAMF7, POU2AF1, BTNL9, LRRN4CL, SLFN12L, CLEC5A, CROCC2, SLC35A3, PGR, CLEC4D, COX6A2, CER1, TAOK3, ASB4, CX3CR1, OR52E5, CD80, OR56A4, OR2A12,
GPR85, SDR9C7, CAPN14, PAX7, RAET1E, CCDC83, APOBEC3A, PNLIPRP1, ELOA2, KCNE1, MAP3K19, SCNN1G, NRDE2, TBC1D28, ATP6V0D2, ZNF517, HNF4A, RPS6KA4, POSTN, CFAP97D2, FAM186A, C8orf33, ARGFX, GIMAP5, MTHFD2L,
STMND1, F11, PRDM13, EIF4E1B, GLIPR1L2, EBP, THSD1, HLF, ARAF, ACP5, ANKRD33, IL1RAP, GALNT17, DCLRE1A, ASIC3, SLC67A2, TBX5, FZD1, NAT16, SPEN, LAMP3, PARP15, MS4A15, POLE3, OR10G4,
OR52E4, MAEL, CCDC152, ANKHD1, ISLR2, C9orf152, SFTPD, C10orf90, GLP2R, KCNRG, UNG, GALNT6, MTHFS, TAL1, MIOS, OR14J1, MAB21L2, GJB5, TGM1, MUC6, MOSPD1, ZPLD1, ZNF148, RNASE6, TREX2,
OR2AG1, TEX101, SVIP, HOATZ, AMN, EFCAB9, PWWP2A, RAD54B, LY96, TMEM275, ELAVL4, TLR6, USP40, PCDHA10, B3GNT6, HMCES, ADAMTSL5, CLDN34, EIF2S3B, NOXO1, HEPACAM, TMEM238, ENTPD3, RAPSN, THEM5,
ZNF860, L1CAM, SLC71A2, CYTH4, CST1, CLDN16, SOHLH2, MYL10, DSG1, DLK2, PPBP, IL33, TCN1, RAB11FIP2, SLC38A11, ABCC11, SCGB1A1, ERLN, P2RY11, CTSF, IFNE, ABCA9, CA5A, SERPINI1, BTNL3,
TAS2R60, FAM167A, BEX5, ABCC12, SMLR1, USH1G, PIK3C2G, MAP1LC3C, FOSL2, C6, OPN5, GMFG, CEACAM20, GAMT, LBHD1, ARHGEF17, GOLGA8K, SLC35D3, OR10A2, CD5, TMEM236, TOP1MT, CIP2A, MNT, KRTAP4-1,
PRR18, TMPRSS4, CPB2, TMEM184A, NPIPB8, IL2RB, CCDC74A, PTH1R, PTGER3, PISD, CBX5, HTD2, KDM6B, MYH13, PLA2G10, NUP210L, HOPX, ICAM2, ISL2, ALDH3B1, HTR4, RHOJ, TIPE2, TRIM29, TNMD,
TNFRSF19, CALY, MRTO4, WDR87, LARP4, FGF16, THUMPD1, ATP6V1D, SLC30A4, ORM2, C9orf57, KCNE4, CDC42EP4, FREM1, CPB1, CAGE1, NPIPA8, SYNGR4, NACA2, SHC4, CAPN9, GPR22, HLA-DOB, ZNF366, PBXIP1,
CASQ1, PIDD1, ZNF418, SPOCK2, TPPP, TBC1D26, SPACA5, CYP27B1, IGSF8, WNT8B
